Organism: Rattus norvegicus
Source: Enrichr library TG GATES 2020
Set type: genes differentially expressed in rat or human cells and tissues after a compound
Resource: https://toxico.nibiohn.go.jp/english/

Genes (160):
Abcb1a, Abcg2, Abhd5, Acly, Adipor2, Alas1, Aldh1a1, Aldh1a7, ALDR5, Apcdd1, Por, Arrdc3, Asrgl1, Atl2, Bhlhe41, Bkgd, Bmf, Carhsp1, Ccn2, Cdh17, Cers6, Chek1, Cldn25, Cndp1, Cndp2,
Coq10b, Crem, Cry1, Cyp26b1, Cyp3a23-3a1, Cyp51, Ddhd1, Dhcr7, Dnajc12, Dtwd2, Edil3, Ednra, Eml4, Etfrf1, Fahd1, Fam13c, Fam149a, Fasn, Fbxo21, Fbxo27, Fbxo5, Fdps, Fgfr2, Fitm2, Flad1,
Gadd45a, Gadd45b, Gck, Glt1d1, GM14744, Gpcpd1, Gpd1l, Gys2, Hbs1l, Hes6, Hmgcr, Hspa4l, Id2, Id4, Ier3, Igfals, Il1r1, Inmt, Itga6, Itpr1, Kctd6, Khdrbs3, Klhl25, Klrg1, Litaf,
LOC100910424, LOC100912041, LOC100912167, LOC102554026, LOC102555400, Lox, Lrat, Marveld1, Mcf2l, Mdfic, Mdm2, Mfsd2a, Mmgt1, Mnd1, Nap1l3, Nceh1, Ndufaf4, Nectin2, Ngdn, Nmrk1, Noct, Nt5e, Pabpn1, Pak1ip1, Pcdh20,
Pdlim1, Pdp2, Phospho1, Pkdcc, Pla2g12a, Pld1, Plxna2, Pmm1, Pnpla3, Ppargc1a, Ppp2r1b, Prkaa1, Psip1, Ptdss2, Ptpn13, Ptpn21, Ptprf, Rasd1, Rasgef1b, RBM12B1, Rbm39, Rec114, Rell1, Rprm, RT1-Db1,
Rt1-ec2, Rtl6, S1pr1, Serpine2, Shank2, Sik2, Sirt3, Slc13a2, Slc22a5, Slc25a33, Slc2a5, Slc34a2, Slc41a3, Snrnp48, Spsb4, Srxn1, Stac3, Stbd1, Sulf2, Tfrc, Tgm2, Tmcc3, Tom1l2, Tomt, Tra2a,
Tsc22d1, Tsku, Tusc3, Vav2, Wasf1, Zfp189, Zfp207, Zfp385a, ZNF182, Zscan5b

Gene list: 9hr phenytoin
